Organism: Mus musculus
Source: Enrichr library HDSigDB Mouse 2021
Set type: gene signatures collected for Huntington's disease research
Resource: https://www.hdinhd.org/

Genes (1357):
Abca1, Abca5, Abcd2, Abcg1, Abi3bp, Abl2, Ablim2, Ablim3, Abr, Acaca, Acsl4, Acvr1c, Adam10, Adam23, Adamts3, Adamts4, Adamtsl1, Adarb1, Adcyap1r1, Add1, Add3, Adgrb3, Adgrl2, Adgrl3, Adnp,
Adnp2, Adra1a, Adra2b, Aff1, Aff4, Agfg1, Agl, Ago1, Ago2, Agpat3, Agpat5, Ahr, Akap10, Akap11, Akap12, Akap6, Akt3, Alcam, Alkbh8, Alpk2, Amer2, Amot, Amotl1, Amph, Anapc1,
Angpt1, Ank1, Ank2, Ank3, Ankdd1a, Ankib1, Ankrd17, Ankrd33b, Ankrd40, Ankrd44, Ankrd50, Ankrd52, Anks1b, Ano3, Ano5, Ap1g1, Ap2b1, Apba1, Apba2, Apc, Aplp2, Appbp2, Aqr, Arap2, Arfgef1,
Arfgef2, Arhgap12, Arhgap20, Arhgap26, Arhgap31, Arhgap32, Arhgap35, Arhgap44, Arhgap5, Arhgap6, Arhgef11, Arhgef12, Arhgef33, Arhgef38, Arhgef9, Arid1b, Arid2, Arid4a, Arid4b, Ark2c, Armc8, Armcx4, Armh3, Arrb1, Arsb,
Asb3, Ash1l, Asph, Astn1, Astn2, Atad2b, Ate1, Atf2, Atf6, Atf7, Atf7ip, Atg2b, Atl2, Atm, Atp13a3, Atp2a2, Atp2a3, Atp2b1, Atp2b2, Atp2b3, Atp2b4, Atp2c1, Atp6v0a1, Atp6v1a, Atp8a1,
Atp8a2, Atp8b2, Atrn, Atrnl1, Atrx, Atxn1l, Atxn7, Auts2, B3galt1, B3gat2, B3gnt5, B4galt6, Bach1, Bag4, Baz2a, Baz2b, Bbx, Bcl11a, Bcl2l11, Bcl2l13, Bcl9, Bcorl1, Bptf, Bri3bp, Brinp1,
Brinp2, Brinp3, Brox, Brsk2, Btbd10, Btbd3, Btbd7, Btbd8, Bzw1, Cacna1a, Cacna1b, Cacna1d, Cacna1g, Cacna2d1, Cacna2d2, Cacnb2, Cacng2, Cacng5, Cadm1, Cadm2, Cadm3, Cadps, Calb2, Caln1, Camk1d,
Camsap1, Camsap2, Cap2, Capn5, Carf, Cask, Cc2d2a, Ccdc186, Ccdc50, Ccdc82, Ccdc88a, Ccny, Ccser1, Ccser2, Cd47, Cdc42bpa, Cdc42se2, Cdh11, Cdh12, Cdh18, Cdh2, Cdh20, Cdh4, Cdh7, Cdh8,
Cdk13, Cdk5r1, Cdk7, Cdnf, Cds2, Cdyl2, Cecr2, Celf2, Cep126, Cep135, Cep170, Cep350, Cep76, Cers4, Cert1, Cggbp1, Chd2, Chd6, Chd7, Chd9, Chm, Chml, Chrna7, Chst11, Cit,
Ckap5, Clasp1, Clcn3, Clcn4, Clcn5, Clcn6, Clec16a, Clip4, Clmn, Clock, Cltc, Cmtm4, Cmtr2, Cmya5, Cnnm2, Cnot1, Cntln, Cntn1, Cntn3, Cntn4, Cntnap2, Cntnap4, Coa7, Cog5, Col12a1,
Copa, Copg2, Corin, Cpeb3, Cpeb4, Cps1, Crebbp, Crebrf, Crkl, Crnkl1, Crybg3, Csmd1, Csmd3, Csnk1g3, Csrnp3, Ctnna3, Ctnnd2, Cttnbp2, Cttnbp2nl, Cul4a, Cux1, Cyb5d1, Cyfip1, Cyfip2, Cyria,
Cyth3, Daam1, Dach1, Dag1, Dagla, Dcaf5, Dcaf7, Dcc, Dck, Dclk2, Dcp2, Ddb1, Ddx17, Ddx21, Ddx6, Dennd4a, Dennd5a, Deptor, Dgkb, Dgkg, Dgkh, Dhx15, Dhx36, Dhx8, Dhx9,
Diaph2, Dicer1, Dido1, Dip2c, Dipk1c, Dipk2a, Dis3, Dis3l2, Disc1, Disp2, Dlc1, Dld, Dlg2, Dlgap1, Dmd, Dmxl1, Dmxl2, Dnah6, Dnajb14, Dnajc13, Dnajc16, Dnajc27, Dnajc5, Dnajc6, Dner,
Dnm3, Doc2b, Dock11, Dock3, Dock4, Dok6, Dop1a, Dop1b, Dpf3, Dpp10, Dpp8, Dpy19l3, Dpysl5, Dscam, Dstyk, Dtna, Dusp4, Dusp6, Dync1i1, Dync2h1, Dyrk2, E2f3, Ebf1, Edem3, Eea1,
Efna5, Efr3a, Efr3b, Egfr, Eif1ax, Eif4ebp2, Elf1, Elfn2, Ell2, Elmo1, Elmo2, Elmod1, Eloa, Elovl2, Elovl6, Elp1, Emc7, Eml6, Ep300, Epc2, Epg5, Epha3, Epha4, Epha5, Epha7,
Ephb2, Epm2aip1, Erc2, Ercc3, Erlec1, Ern1, Esf1, Ets2, Etv1, Etv3, Exoc2, Exoc6, Ezh1, F8, Fabp7, Fads6, Faf2, Fam107b, Fam117b, Fam120c, Fam13b, Fam168a, Fam168b, Fam184b, Fam78b,
Fam91a1, Fancm, Fasn, Fat1, Faxc, Fbxl17, Fbxl20, Fbxo21, Fbxo30, Fchsd2, Fem1b, Fem1c, Fer, Fgd4, Fgd6, Fgf14, Fhod3, Fig4, Filip1, Flrt3, Flt3, Fmn1, Fmn2, Fndc3a, Fnip1,
Foxj3, Foxk1, Foxp2, Frmd4a, Frmpd4, Frrs1l, Fry, Fryl, Fsbp, Fstl4, Fut10, Fut9, Fyn, Gabbr1, Gabbr2, Gabra1, Gabra2, Gabrb2, Gabrg2, Gad2, Galnt11, Galnt13, Galnt17, Gan, Garem1,
Garre1, Gas7, Gbf1, Gdi1, Gfod1, Ggps1, Gigyf2, Glg1, Glyr1, Gna13, Gnal, Gnao1, Gnaq, Gng12, Gnl3l, Golga3, Golga4, Golim4, Gpalpp1, Gpam, Gpatch2, Gpc6, Gpd1l, Gpd2, Gphn,
Gpkow, Gpm6a, Gpm6b, Gpr155, Gpr158, Gpr161, Gpr176, Gpr22, Gpr63, Gprasp1, Gprasp3, Gramd1b, Gria1, Gria2, Gria3, Grid1, Grid2, Grid2ip, Grik1, Grik2, Grik3, Grin2b, Grm1, Grm7, Gsk3b,
Gspt1, Gtf3c3, Gtf3c4, Gucy1a1, Hcfc1, Hcn1, Hdac4, Hdac9, Hdlbp, Heatr5a, Heatr5b, Heca, Hectd1, Hecw1, Helz, Herc3, Hhip, Hif1a, Hif1an, Hinfp, Hipk1, Hipk2, Hipk3, Hivep1, Hivep3,
Hlcs, Hmbox1, Hmcn1, Hmgcr, Hnrnpd, Hp1bp3, Hpcal4, Hrh2, Hs2st1, Hs6st2, Hsd17b7, Hspa13, Hspa4l, Htr1b, Icmt, Igf2r, Igsf10, Ikzf5, Il1rapl1, Il6st, Impg2, Inpp1, Inpp4a, Inpp4b, Ints12,
Ints6, Ipcef1, Ipo11, Ipo5, Ipo7, Irs1, Itch, Itfg1, Itga1, Itga6, Itgav, Itih5, Itpr1, Itpr2, Itsn1, Itsn2, Jade1, Jak1, Jakmip2, Jakmip3, Jarid2, Jmjd1c, Jph1, Kalrn, Kansl1,
Kantr, Kat6a, Kat6b, Kbtbd2, Kbtbd7, Kcna3, Kcnab1, Kcnb2, Kcnc3, Kcnd3, Kcnh1, Kcnh5, Kcnma1, Kcnn3, Kcns2, Kctd12, Kctd8, Kdm2a, Kdm5b, Kidins220, Kif1a, Kif1b, Kif21b, Kif3a, Kif3b,
Kif3c, Kif5c, Kirrel3, Klf7, Klf8, Klhdc2, Klhl24, Klhl28, Klhl9, Kmt2e, Kpna1, Kpna4, Kpna6, Ksr2, L1cam, Lama2, Lancl3, Large1, Larp1, Larp4, Larp4b, Lcor, Lcorl, Ldlrad4, Lemd3,
Lgr4, Lgr5, Lgr6, Lhfpl2, Lhx1, Limch1, Lingo2, Lingo4, Lmbrd1, Lmbrd2, Lmtk2, Lonrf2, Lpgat1, Lpin2, Lrba, Lrch1, Lrch4, Lrfn5, Lrp1b, Lrp8, Lrrc4, Lrrc4c, Lrrc58, Lrrk2, Lrrn1,
Lrrn3, Lrrtm2, Lsamp, Lsm11, Luzp2, Lysmd3, Macrod2, Madd, Magee1, Magi2, Maml3, Man1a2, Man2a1, Mansc1, Map1a, Map1b, Map2, Map2k6, Map3k13, Map3k5, Map3k9, Map9, Mapk1, Mapk6, Mapre1,
Marchf4, Marchf6, Marcks, Mastl, Mbd5, Mbnl2, Mbtps2, Mcc, Mctp1, Mdga1, Mdga2, Me2, Me3, Med12l, Med13, Mef2a, Mef2c, Meg3, Megf9, Mex3c, Mfap3, Mfap3l, Mfhas1, Mfn2, Mgat4a,
Mgat5, Mia3, Mib1, Mims1, Minar1, Mindy2, Mlph, Mmgt1, Mob1b, Mpdz, Mpped2, Mprip, Mrc1, Mrs2, Mrtfb, mt-Nd4l, Mta3, Mtcl3, Mtmr3, Mtmr9, Mtor, Mtpn, Mtr, Mtss1, Mtus2,
Mtx3, Muc15, Myadm, Myh10, Mynn, Myo10, Myo16, Myo1b, Myo5a, Myt1, Myt1l, N4bp1, Nalcn, Napb, Narf, Nav1, Nav3, Nbea, Ncald, Ncam1, Ncam2, Nckap1, Ncoa1, Ncoa2, Ncoa6,
Ncoa7, Ncor1, Ncstn, Ndnf, Ndst1, Necab1, Nectin3, Nedd4l, Nell1, Neto2, Nhlrc2, Nhsl2, Nipal3, Nlgn1, Nlk, Nol10, Nol4, Nol6, Nomo1, Nop58, Nos1, Nos1ap, Nova2, Nptx1, Nr2c2,
Nr3c1, Nr3c2, Nrcam, Nrip1, Nrk, Nrxn1, Nsd1, Nsd2, Nsf, Nt5c2, Nt5dc3, Nt5e, Nuak1, Nudt21, Nufip2, Nup153, Nup160, Nup214, Nup50, Nup98, Nyap2, Obi1, Ogfrl1, Opa1, Osbpl10,
Osbpl11, Osbpl6, P2rx7, Pafah1b1, Pag1, Pank3, Paqr9, Parp4, Parva, Patl1, Pax6, Pbrm1, Pbx1, Pbx3, Pcdh1, Pcdh10, Pcdh15, Pcdh17, Pcdh20, Pcdh9, Pcdha11, Pcdhb13, Pcdhb16, Pcdhb17, Pcdhb18,
Pcdhb19, Pcdhb2, Pcdhb20, Pcdhb22, Pcdhb4, Pcgf3, Pcm1, Pcnx2, Pcsk1, Pcsk6, Pdcl, Pde3a, Pde4b, Pde4d, Pde4dip, Pde5a, Pde7b, Pdgfra, Pdk3, Pdp1, Pdp2, Pdpk1, Pdpr, Pds5b, Pfkp,
Pgap1, Pgr, Phactr1, Phactr2, Phf13, Phf14, Phf3, Phf6, Phtf2, Pi4ka, Pias1, Pibf1, Pigg, Pigk, Pik3ca, Pikfyve, Pip4k2b, Pja2, Pkn2, Plaa, Plagl2, Plcb1, Plcb3, Plcb4, Plcxd2,
Plekhm3, Plppr4, Plxdc1, Plxdc2, Plxna2, Plxna4, Pms1, Pnpla8, Pogk, Polr2a, Polr2b, Polr3a, Pom121, Pou2f1, Ppfia2, Ppig, Ppm1h, Ppm1l, Ppp1r12a, Ppp1r12b, Ppp1r14c, Ppp1r16b, Ppp1r7, Ppp1r9a, Ppp2r2c,
Ppp2r3a, Ppp2r5e, Ppp3cb, Ppp4r4, Prdm11, Prepl, Prex1, Prex2, Prkab2, Prkar2a, Prkca, Prkcb, Prkci, Prkd3, Prkg1, Prom1, Prpf8, Prrc1, Prrc2b, Prrc2c, Prrg3, Psd2, Psd3, Ptbp3, Ptch1,
Ptchd4, Ptk2, Ptpn3, Ptpn4, Ptpre, Ptprg, Ptprm, Ptprn2, Ptprr, Ptprz1, Pum2, Purb, Pygo1, Rab11fip4, Rab21, Rab30, Rab3c, Rab3gap1, Rab3gap2, Rab5b, Rabgap1l, Rad21, Rad50, Rad54l2, Rag1,
Ralgapa1, Ralgapa2, Ralgapb, Ralgps1, Ranbp17, Rap1gap2, Rapgef1, Raph1, Rasa1, Rasa2, Rasal2, Rasgrp1, Raver2, Rb1cc1, Rbfox2, Rbm33, Rc3h1, Rdh11, Rdx, Rel, Reln, Reps2, Ret, Rev3l, Rfx7,
Rgmb, Rgs17, Rgs6, Rgs7bp, Rgs8, Rgs9, Ric1, Rictor, Rims2, Rims3, Ripor2, Rnf128, Rnf144b, Rnf150, Rnf152, Rnf17, Rnf214, Rnf216, Rnf217, Rnf24, Rnf6, Ro60, Robo1, Robo2, Rora,
Rprd2, Rps6ka3, Rps6ka5, Rps6ka6, Rps6kc1, Rragd, Rsbn1, Rsf1, Rtf1, Rtn1, Runx1t1, Ryr2, S100pbp, Samd5, Samd8, Sash1, Satb1, Scaf11, Scaf8, Scai, Scaper, Scarb2, Scn11a, Scn1a, Scn2a,
Scn8a, Scrn1, Scyl2, Sec16a, Sec22c, Sec24d, Sel1l, Sema3a, Sema3e, Sema5a, Sema6d, Senp5, Senp7, Septin3, Serinc1, Sesn3, Sestd1, Setbp1, Setd7, Setx, Sez6l, Sf3b3, Sfrp4, Sgcd, Sgip1,
Sgtb, Shank2, Shisa6, Shisa9, Shprh, Siah3, Sike1, Sin3a, Skil, Slc12a5, Slc12a6, Slc16a14, Slc19a3, Slc1a3, Slc20a1, Slc22a15, Slc24a2, Slc25a12, Slc25a32, Slc25a44, Slc2a9, Slc35f1, Slc35f3, Slc36a4, Slc38a1,
Slc39a10, Slc39a6, Slc43a2, Slc44a5, Slc4a10, Slc4a8, Slc5a1, Slc60a1, Slc6a15, Slc7a1, Slc7a14, Slc8a1, Slc9a3, Slc9a9, Slco5a1, Slit3, Slitrk1, Slitrk2, Slitrk3, Slitrk4, Slitrk5, Slk, Smad2, Smad3, Smad4,
Smarcal1, Smc1a, Smc3, Smchd1, Smcr8, Snapc1, Snrnp200, Sntg1, Snx12, Snx13, Snx27, Sobp, Socs4, Sorbs1, Sorcs3, Sorl1, Sowahb, Sox4, Sox5, Sox6, Sp1, Sp3, Spag9, Spata31f3, Specc1l,
Spen, Spire1, Spock1, Spock2, Spon1, Spopl, Spry3, Sptan1, Sptb, Sptbn1, Srcap, Srgap1, Srl, Srrm2, Ss18l1, St18, St8sia1, Stam, Stam2, Stard4, Steap2, Stim1, Stk17b, Stk24, Stk4,
Ston2, Stox2, Strip2, Strn, Strn3, Stxbp1, Sugt1, Susd6, Sv2a, Sv2b, Sv2c, Svil, Syn2, Syn3, Syncrip, Syndig1, Synj1, Synj2, Synpr, Synrg, Syt1, Syt10, Syt11, Syt14, Syt2,
Syt4, Tacc1, Taf1, Taf3, Tanc1, Tanc2, Tango6, Taok1, Tbc1d15, Tbc1d16, Tbc1d24, Tbc1d30, Tbc1d32, Tbck, Tbl1x, Tceanc2, Tcf4, Tdrkh, Tenm2, Tenm3, Tfdp2, Tgfbrap1, Tgs1, Thap12, Thap2,
Thrap3, Thsd7a, Tiam1, Tiam2, Tiparp, Tjp1, Tlcd4, Tll1, Tln2, Tm6sf1, Tm9sf3, Tmed8, Tmem132c, Tmem132d, Tmem170b, Tmem255a, Tmem63c, Tmem74, Tmod2, Tmppe, Tmtc1, Tmtc2, Tmx4, Tnc, Tnfrsf11b,
Tnfrsf18, Tnik, Tnks, Tnks2, Tnpo1, Tnpo2, Tnr, Tollip, Top2b, Topors, Tpbg, Tpmt, Tpp2, Tpr, Trabd2b, Traf3ip2, Trappc10, Trappc11, Trappc8, Trhde, Trim33, Trim44, Trim66, Trim9, Trip12,
Trmt9b, Tro, Trpc1, Trpc3, Trpc4, Trps1, Trrap, Tshz1, Ttbk2, Ttc21b, Ttc28, Ttc9, Ttl, Ttll5, Tub, Tubgcp5, Tulp4, Tut7, Uba6, Ube3a, Ube3c, Ube4b, Ubfd1, Ubl4a, Ubr2,
Ubr3, Ubxn2a, Ubxn8, Uggt1, Uhmk1, Ulk2, Unc13c, Unc5c, Unc5d, Uprt, Urb2, Usp11, Usp13, Usp15, Usp22, Usp24, Usp32, Usp37, Usp45, Usp46, Usp47, Usp51, Usp53, Usp6nl, Usp9x,
Utp25, Utrn, Vcpip1, Vezf1, Vkorc1l1, Vldlr, Vps13b, Vps13d, Vps33a, Vps35, Vps36, Vps53, Vwa8, Wapl, Wars2, Wasf3, Washc5, Wdfy3, Wdr1, Wdr33, Wdr44, Wdr7, Wipi1, Wnk3, Wwp1,
Wwp2, Xiap, Xkr4, Xpo4, Xpr1, Xrn1, Yipf6, Yod1, Yy1, Zbtb33, Zbtb38, Zc3h12b, Zc3h12c, Zdhhc17, Zdhhc2, Zdhhc21, Zeb1, Zfand2a, Zfp957, Zfpm2, Zfr, Zfyve9, Zhx1, Zmat3, Zmiz1,
Zmym2, Znrf2, Znrf3, Zswim5, Zxdb, Zyg11b, Zzef1

Gene list: Up-regulated Genes In Cerebellum Of 6 Mon HD Q140 Mice Vs Q20 GSE78270
Study: GSE78270
